# CPC006 RKO 6H-hdac6 inhibitor isox-10.0

Organism: Homo sapiens
Source: Enrichr library LINCS L1000 Chem Pert
Set type: genes differentially expressed after treatment with a drug or compound
Resource: https://clue.io/

Up-regulated or higher (121):
- ABRAXAS2 (abraxas 2, BRISC complex subunit)
- ADCK2 (aarF domain containing kinase 2)
- ADGRE5 (adhesion G protein-coupled receptor E5)
- ADPRH (ADP-ribosylarginine hydrolase)
- AFM (afamin)
- AKR1C3 (aldo-keto reductase family 1 member C3)
- ALAS1 (5'-aminolevulinate synthase 1)
- ALDH7A1 (aldehyde dehydrogenase 7 family member A1)
- ALG8 (ALG8 alpha-1,3-glucosyltransferase)
- ALMS1 (ALMS1 centrosome and basal body associated protein)
- APBA1 (amyloid beta precursor protein binding family A member 1)
- APBB2 (amyloid beta precursor protein binding family B member 2)
- APMAP (adipocyte plasma membrane associated protein)
- APOOL (apolipoprotein O like)
- ARHGAP28 (Rho GTPase activating protein 28)
- ARHGEF18 (Rho/Rac guanine nucleotide exchange factor 18)
- ARID1A (AT-rich interaction domain 1A)
- ARIH1 (ariadne RBR E3 ubiquitin protein ligase 1)
- ARRB2 (arrestin beta 2)
- ARSD (arylsulfatase D)
- ATP5PF (ATP synthase peripheral stalk subunit F6)
- ATP6V0A2 (ATPase H+ transporting V0 subunit a2)
- AURKA (aurora kinase A)
- BAD (BCL2 associated agonist of cell death)
- BBIP1 (BBSome interacting protein 1)
- BID (BH3 interacting domain death agonist)
- BLNK (B cell linker)
- BLOC1S1 (biogenesis of lysosomal organelles complex 1 subunit 1)
- BNIP3 (BCL2 interacting protein 3)
- C1orf35 (chromosome 1 open reading frame 35)
- C9ORF38
- CA12 (carbonic anhydrase 12)
- CA5BP1 (carbonic anhydrase 5B pseudogene 1)
- CALM1 (calmodulin 1)
- CARMIL1 (capping protein regulator and myosin 1 linker 1)
- CCKBR (cholecystokinin B receptor)
- CCNA1 (cyclin A1)
- CD1A (CD1a molecule)
- CD1B (CD1b molecule)
- CDC14B (cell division cycle 14B)
- CDC42EP1 (CDC42 effector protein 1)
- CDK16 (cyclin dependent kinase 16)
- CDK17 (cyclin dependent kinase 17)
- CDKN2A (cyclin dependent kinase inhibitor 2A)
- CLDN15 (claudin 15)
- CNOT3 (CCR4-NOT transcription complex subunit 3)
- CNOT6 (CCR4-NOT transcription complex subunit 6)
- COCH (cochlin)
- COPS7B (COP9 signalosome subunit 7B)
- COPS8 (COP9 signalosome subunit 8)
- CORO1A (coronin 1A)
- CPN2 (carboxypeptidase N subunit 2)
- CPNE3 (copine 3)
- CREBL2 (cAMP responsive element binding protein like 2)
- CRISP1 (cysteine rich secretory protein 1)
- CTNNA1 (catenin alpha 1)
- CYP51A1 (cytochrome P450 family 51 subfamily A member 1)
- DHRS12 (dehydrogenase/reductase 12)
- DLEC1 (DLEC1 cilia and flagella associated protein)
- DNASE1L3 (deoxyribonuclease 1L3)
- DR1 (down-regulator of transcription 1)
- DRD1 (dopamine receptor D1)
- DUSP22 (dual specificity phosphatase 22)
- EAF2 (ELL associated factor 2)
- ELK1 (ETS transcription factor ELK1)
- ENPP1 (ectonucleotide pyrophosphatase/phosphodiesterase 1)
- FAM182B (family with sequence similarity 182 member B)
- FPGS (folylpolyglutamate synthase)
- FRMPD1 (FERM and PDZ domain containing 1)
- GADD45A (growth arrest and DNA damage inducible alpha)
- GGA2 (golgi associated, gamma adaptin ear containing, ARF binding protein 2)
- GHR (growth hormone receptor)
- GINS3 (GINS complex subunit 3)
- GNAI3 (G protein subunit alpha i3)
- GOLGB1 (golgin B1)
- GUK1 (guanylate kinase 1)
- GULP1 (GULP PTB domain containing engulfment adaptor 1)
- HESX1 (HESX homeobox 1)
- HLA-DRA (major histocompatibility complex, class II, DR alpha)
- IFI44L (interferon induced protein 44 like)
- IL22RA1 (interleukin 22 receptor subunit alpha 1)
- IL27RA (interleukin 27 receptor subunit alpha)
- ITGA7 (integrin subunit alpha 7)
- ITGB3 (integrin subunit beta 3)
- ITGB4 (integrin subunit beta 4)
- KLHL35 (kelch like family member 35)
- LMX1B (LIM homeobox transcription factor 1 beta)
- MAP3K4 (mitogen-activated protein kinase kinase kinase 4)
- MARS1 (methionyl-tRNA synthetase 1)
- NABP2 (nucleic acid binding protein 2)
- NAXD (NAD(P)HX dehydratase)
- NPAS2 (neuronal PAS domain protein 2)
- NQO2 (N-ribosyldihydronicotinamide:quinone dehydrogenase 2)
- NR0B1 (nuclear receptor subfamily 0 group B member 1)
- NR2F6 (nuclear receptor subfamily 2 group F member 6)
- OGDH (oxoglutarate dehydrogenase)
- PAGR1 (PAXIP1 associated glutamate rich protein 1)
- PLXNA1 (plexin A1)
- PMPCA (peptidase, mitochondrial processing subunit alpha)
- PNLIPRP2 (pancreatic lipase related protein 2 (gene/pseudogene))
- POGLUT2 (protein O-glucosyltransferase 2)
- PPP2R5D (protein phosphatase 2 regulatory subunit B'delta)
- PROS1 (protein S)
- PRY (PTPN13 like Y-linked)
- PTK2B (protein tyrosine kinase 2 beta)
- RETREG2 (reticulophagy regulator family member 2)
- RFPL2 (ret finger protein like 2)
- RNASEH2A (ribonuclease H2 subunit A)
- SLC22A1 (solute carrier family 22 member 1)
- SPINK2 (serine peptidase inhibitor Kazal type 2)
- SRC (SRC proto-oncogene, non-receptor tyrosine kinase)
- ST3GAL6 (ST3 beta-galactoside alpha-2,3-sialyltransferase 6)
- TGFB2 (transforming growth factor beta 2)
- UCP3 (uncoupling protein 3)
- XK (X-linked Kx blood group antigen, Kell and VPS13A binding protein)
- ZNF443 (zinc finger protein 443)
- ZNF512B (zinc finger protein 512B)
- ZNF586 (zinc finger protein 586)
- ZNF821 (zinc finger protein 821)
- ZNF862 (zinc finger protein 862)
- ZNF91 (zinc finger protein 91)

Down-regulated or lower (58):
HBB, PRAF2, CACNA1C, H3C8, CDK5RAP3, METRN, FGA, IGFALS, GAP43, DPF2, ATRAID, TMCO1, RABGAP1, AKT3, HTR3A, EYA2, HAX1, CROCC, JMJD6, ELAVL1, DDX3X, CRBN, COPZ1, AASS, DMAC2L,
HRC, HTRA1, IL12A, CRYZ, RAE1, AKR1C1, TUBB6, ITGA2B, HS6ST1, NRP1, ADM, USP15, PCM1, EVI2B, CYP2A7P1, ACVR1, GRM5, AURKA, RFX5, JPT2, WDR26, PHKA1, PMS2P5, GUF1, B3GALT1,
NMT1, PHC1, AHSP, LPGAT1, GAA, CEP76, AIMP2, ASGR1
